Organism: Homo sapiens
Source: Harmonizome dataset CMAP Signatures of Differentially Expressed Genes for Small Molecules
Set type: small molecule perturbation
Association: gene-small molecule associations by differential expression of gene following small molecule perturbation
Measurement: gene expression by microarray

Increased expression (99):
E2F4, MED25, RRH, DSCAM, ITGA8, CNGB3, MCF2L, GAS1, ACSBG1, CSDC2, ARTN, SLC48A1, CACNB1, VAMP5, HTR1E, MINK1, AGRN, PYY, C1QB, TBC1D30, FCMR, NDUFAF5, TSKS, ARHGDIA, ZNF345,
SRC, HMGA1, LRRN3, EPS8L3, ZIM2, PPDPF, SFTPB, GAPDHS, GRIK5, SULT4A1, ADAM28, COL6A1, HSF1, PECAM1, MYL4, YWHAE, OR3A3, ADGRG1, FGFR4, DMBT1, KRTAP9-9, TRIM46, PFKFB4, PTGER3, NHERF2,
MYO9B, SLC1A2, SPRR3, IRF2BP1, CRYBG2, RBFA, MMP3, SRRT, TGFB2, CD34, HSPG2, GLS2, TRIM3, SYDE1, C4BPA, ARHGAP44, SORBS3, SPPL2B, HPN, CHIA, ITGA4, PCSK6, PLCL2, BCL2L1, SULT1E1,
ACO2, ACKR5, MLXIP, LOC157562, CCL27, RANBP3, TRPM3, DTX3, CHRNB2, ATN1, LSP1, CALR, PKNOX2, RNF208, RSPH14, TLN1, FSCN3, PRELP, PXN, MT3, GGT1, ZNF205, TNFSF10, NFATC1

Decreased expression (97):
ABI3BP, ALDH2, ARHGAP24, ASAP1-IT1, ATAD5, B3GNT3, BCAS4, BIRC3, BRAF, C1orf105, CCP110, CERT1, CHAC1, CLUHP3, CTC1, CWF19L1, DDX6, DNAAF11, DRC9, EDIL3, EGF, EIF2S3, FAM169A, FER, FGF13,
FLCN, GATC, GLB1L, GLTP, GUSBP3, H1-3, H1-4, H4C3, HAS2, HAUS2, HDAC9, HROB, IFI6, IFIT3, IFT81, IGFLR1, IGSF3, IL17RA, KIF3A, KIRREL1, LHX6, MED18, MED9, MIS18BP1, NECAB3,
NFAT5, NFIX, NME5, NR1D2, NUTF2, OPA3, OXR1, PDP1, PLEKHA2, PLEKHB1, PMCH, PRR14L, RAC3, RASSF8, RBBP5, SFT2D2, SLC46A3, SMAD5, SMG1, SPIN1, SSR3, TAF13, TAF15, TANC2, TEAD1,
TEDC2, TEP1, TGFBRAP1, THBS3, TIPRL, TM6SF1, TMC7, TMEM121, TMEM209, TRAIP, TRMU, TTBK2, UBE2W, VASH2, VEZT, WWC2, YARS2, ZBTB38, ZDHHC14, ZNF385D, ZNF552, ZNF669

Gene set: eldeline-4306
